Gene set: Topotecan (hydrochloride)_HEC-1-A
Species: Homo sapiens
Database: Harmonizome dataset Tahoe Therapeutics Tahoe 100M Perturbation Atlas
Description: Topotecan (hydrochloride) perturbation in HEC-1-A cell line (Tahoe Therapeutics)
Set type: drug perturbation
Association: gene-drug perturbation associations by differential expression of gene following drug perturbation
Measurement: gene expression by RNA-seq

Increased expression (100):
- TMSB4X (thymosin beta 4 X-linked)
- APP (amyloid beta precursor protein)
- EEF2 (eukaryotic translation elongation factor 2)
- FLNA (filamin A)
- FTH1 (ferritin heavy chain 1)
- AHNAK (AHNAK nucleoprotein)
- PTMA (prothymosin alpha)
- LAMB3 (laminin subunit beta 3)
- PLEC (plectin)
- ITPR3 (inositol 1,4,5-trisphosphate receptor type 3)
- MYH9 (myosin heavy chain 9)
- CALR (calreticulin)
- ACTG1 (actin gamma 1)
- IGFBP3 (insulin like growth factor binding protein 3)
- HNRNPA2B1 (heterogeneous nuclear ribonucleoprotein A2/B1)
- PPP1R15A (protein phosphatase 1 regulatory subunit 15A)
- FLNB (filamin B)
- EIF4A2 (eukaryotic translation initiation factor 4A2)
- POLR2A (RNA polymerase II subunit A)
- SDC4 (syndecan 4)
- TAF15 (TATA-box binding protein associated factor 15)
- SUPT5H (SPT5 homolog, DSIF elongation factor subunit)
- EIF4H (eukaryotic translation initiation factor 4H)
- DDIT4 (DNA damage inducible transcript 4)
- PLEKHA4 (pleckstrin homology domain containing A4)
- YBX1 (Y-box binding protein 1)
- UBE2E2 (ubiquitin conjugating enzyme E2 E2)
- DDX5 (DEAD-box helicase 5)
- ANKRD36 (ankyrin repeat domain 36)
- RPN1 (ribophorin I)
- ACTN4 (actinin alpha 4)
- SMAD3 (SMAD family member 3)
- RPL7A (ribosomal protein L7a)
- SPTBN1 (spectrin beta, non-erythrocytic 1)
- ANXA2 (annexin A2)
- SRRM2 (serine/arginine repetitive matrix 2)
- ANKRD10 (ankyrin repeat domain 10)
- RNF213 (ring finger protein 213)
- FUS (FUS DNA/RNA binding protein)
- DDX39B (DExD-box helicase 39B)
- RPL3 (ribosomal protein L3)
- RBM5 (RNA binding motif protein 5)
- LARP1 (La ribonucleoprotein 1, translational regulator)
- SLC25A36 (solute carrier family 25 member 36)
- CCNL1 (cyclin L1)
- DNAJC5 (DnaJ heat shock protein family (Hsp40) member C5)
- ANKRD11 (ankyrin repeat domain 11)
- RPL13A (ribosomal protein L13a)
- KIRREL1 (kirre like nephrin family adhesion molecule 1)
- YEATS2 (YEATS domain containing 2)
- KRT7 (keratin 7)
- RAD23B (RAD23 nucleotide excision repair protein B)
- BHLHE40 (basic helix-loop-helix family member e40)
- EWSR1 (EWS RNA binding protein 1)
- HSPA9 (heat shock protein family A (Hsp70) member 9)
- FMNL2 (formin like 2)
- CHD3 (chromodomain helicase DNA binding protein 3)
- KDM5C (lysine demethylase 5C)
- GNPDA1 (glucosamine-6-phosphate deaminase 1)
- CTBP2 (C-terminal binding protein 2)
- TNFRSF10B (TNF receptor superfamily member 10b)
- OSBPL10 (oxysterol binding protein like 10)
- PTPRF (protein tyrosine phosphatase receptor type F)
- PPP2R2A (protein phosphatase 2 regulatory subunit Balpha)
- FAM168A (family with sequence similarity 168 member A)
- EMP1 (epithelial membrane protein 1)
- HNRNPA3 (heterogeneous nuclear ribonucleoprotein A3)
- OGT (O-linked N-acetylglucosamine (GlcNAc) transferase)
- ITGA3 (integrin subunit alpha 3)
- YWHAZ (tyrosine 3-monooxygenase/tryptophan 5-monooxygenase activation protein zeta)
- MYL6 (myosin light chain 6)
- UBE2O (ubiquitin conjugating enzyme E2 O)
- HOOK2 (hook microtubule tethering protein 2)
- HSPA8 (heat shock protein family A (Hsp70) member 8)
- NFE2L1 (NFE2 like bZIP transcription factor 1)
- SNRNP70 (small nuclear ribonucleoprotein U1 subunit 70)
- MACROH2A1 (macroH2A.1 histone)
- SORL1 (sortilin related receptor 1)
- CDK5RAP2 (CDK5 regulatory subunit associated protein 2)
- ARL6IP1 (ARL6 interacting reticulophagy regulator 1)
- HNRNPH1 (heterogeneous nuclear ribonucleoprotein H1)
- TMED9 (transmembrane p24 trafficking protein 9)
- HNRNPUL1 (heterogeneous nuclear ribonucleoprotein U like 1)
- RSL1D1 (ribosomal L1 domain containing 1)
- LAMC2 (laminin subunit gamma 2)
- ZHX2 (zinc fingers and homeoboxes 2)
- EIF3A (eukaryotic translation initiation factor 3 subunit A)
- VEGFA (vascular endothelial growth factor A)
- EIF3D (eukaryotic translation initiation factor 3 subunit D)
- PRRC2B (proline rich coiled-coil 2B)
- EIF4B (eukaryotic translation initiation factor 4B)
- UBE2E1 (ubiquitin conjugating enzyme E2 E1)
- POU5F1 (POU class 5 homeobox 1)
- AHNAK2 (AHNAK nucleoprotein 2)
- LASP1 (LIM and SH3 protein 1)
- SPTAN1 (spectrin alpha, non-erythrocytic 1)
- MDN1 (midasin AAA ATPase 1)
- YWHAG (tyrosine 3-monooxygenase/tryptophan 5-monooxygenase activation protein gamma)
- TAF7 (TATA-box binding protein associated factor 7)
- TJP2 (tight junction protein 2)

Decreased expression (100):
GAPDH DCBLD2 MACROD2 GOLGA4 ZBTB20 ASPH PATJ FTL MT2A ENO1 HSP90B1 ALCAM TXNRD1 TOP2A FNDC3B FHIT CCND1 IMMP2L SEPTIN7 VCL BPTF POTEF TBC1D5 LRBA RAD51B
LDHA CDCP1 FER GBE1 PRELID2 MBD5 BBX WWOX ASH1L PDIA3 MAP4 DIAPH3 PDE4D SMYD3 NF1 DSTN RPL34 BBS9 S100A10 SBF2 RPS2 MT1X ERO1A BCKDHB RFC3
SKAP2 ERRFI1 PCLO RSRC1 PKM SAMD12 NDRG1 FAF1 EGR1 RPL11 HSP90AA1 HSPD1 MYO9A TMTC2 NUCKS1 TJP1 RPS19 ATRX KTN1 RHEX TUBA1B DEK RPS12 AKAP9 RPLP1
SEC24A ATXN1 RABGAP1L USP34 TAX1BP1 NRIP1 VMP1 SMC4 PGK1 PABPC1 KIAA1328 LPP CENPF SCLT1 SCAPER EXOC4 SVIL RPLP0 UACA ANKRD12 ITGB1 SUMF1 PTBP3 DLG1 PARD3B
